# CRCGN016_MCF10A.WT.HP_24H:F17

Organism: Homo sapiens
Source: Harmonizome dataset Carcinogenome Chemical Perturbation Carcinogenicity Signatures
Set type: small molecule perturbation
Association: gene-small molecule perturbation associations by differential expression of gene following small molecule perturbation
Measurement: gene expression by L1000 assay

BRD-K88965984 33.66 um perturbation at 24 h in MCF10A.WT.HP (Carcinogenome)

Increased expression (21):
PEX11A, CXCL2, HBA1, CRELD2, ABHD4, TBPL1, SLC27A3, ADO, ACAA1, AGR2, HBB, MYBPC1, ATXN10, ARHGEF26, CD1B, IMPACT, CTNND2, TRIL, OSGIN2, ECH1, MYL3

Decreased expression (14):
KIF14, JMJD6, NVL, DNTTIP2, KRT14, CNIH4, IARS2, TIMM9, PPP2R3C, FBXO28, KLF2, TLE1, EEF1B2, DEGS1
